# colon cancer DOID-219 human GSE34299 sample 502

Organism: Homo sapiens
Source: Enrichr library Disease Perturbations from GEO
Set type: genes differentially expressed in disease samples or models against controls
Resource: http://www.ncbi.nlm.nih.gov/geo/

Up-regulated or higher (304):
ALDH1A3, CTSL, LOC100506325, GULP1, FHL2, APOBEC1, H2BC12L, PHACTR3, PRSS3, MLLT11, IGFBP6, SH3BGRL3, PMEPA1, MT-ND4, DCBLD2, MCUB, KDM5D, VSNL1, ECI2, CLIP4, CDX2, IGFL2, ENDOD1, TNC, TMEM158,
ERLN, CPLX1, MTMR11, JCAD, SCG5, SERPIND1, SPRR1B, PRSS23, SLC25A45, EVA1C, MMP7, C19orf33, MYADM, SDCBP2, TNFRSF12A, GCOM1, CAV1, CYP3A5, CEACAM5, SEMA3C, FOXC1, ERCC1, SSUH2, EML6, ARL4C,
DPEP1, PALM2AKAP2, ELOVL1, ANXA1, LINC02899, RBPMS2, ETNK1, RHOU, MGAT4A, LAMC2, MT-CO1, AKR1C1, PROCR, ADAMTS15, XK, HEPH, CD55, TPPP3, GALNT5, SERPINB5, LYN, ABTB3, MLF1, DNAI7, LINC00973,
LOC100505562, ANTXR2, MOSPD1, ETS1, YKT6, TMPRSS4, DHRS9, MYH4, EFHD2, TCEAL1, GJB3, MUC3B, SCEL, SNX9, ETFRF1, ASL, THEM4, MAB21L4, SATB2, POLD4, GPX3, S100A3, SLC22A4, CAV2, KIAA0040,
GBP3, ISG20, IL6R, CMAS, ALDH8A1, CAPN8, F3, PDGFA, PRKACB, MBOAT2, ARRDC3, GOLT1A, NRIP3, SLC22A3, OSBPL3, TMEM45B, ZNF165, MAOB, AHRR, CD109, SMIM31, SLC41A2, CALB1, EPHB6, DPP4,
EPHB2, RHOD, KIFAP3, CCDC9B, S100A2, STK17A, GRAMD1B, NTSR1, SLC2A1, SERTAD1, SLC35G2, CCR1, SPRR1A, INSC, SPIRE1, ADGRF4, PSD3, CAPN2, PJA1, EPHA2, RALGPS2, PPP2R3A, SNX10, CDH17, COMMD3,
HHLA2, LITATS1, PPP1R14C, DSC2, SELENOW, ANKRD20A9P, PLEK2, LOC100507025, FXYD5, SPRR3, CALB2, CHMP2B, S100A16, LOC101929719, LOC653602, INPP1, CCZ1B, ARL4A, FOXL1, GRB10, SPNS1, AHNAK2, PLCD3, AKR1C2, LINC00525,
C6orf141, FEM1C, SERPINE2, AADAC, UNC5CL, NCEH1, GPR87, ITGA2, TMC7, LOC101929549, ST3GAL1, NT5C3A, SLC36A4, FLJ32255, SST, MIR22HG, SULT2B1, IL22RA1, ZFAND2A, DUSP5, SNHG15, NMRAL2P, MUC17, CAPRIN2, TCN1,
IDS, CORO2A, DCLK1, PHEX, COBL, MST1R, CTSS, PLAUR, MYOF, DSG2, REG4, PEAR1, CCRL2, ADGRE5, KIAA1614-AS1, LHFPL2, MYH15, ATP2B4, ULBP2, KRAS, OASL, ECM1, HAS3, EPHX4, COL17A1,
CREB5, PCGF5, NPY1R, NDRG1, HTATSF1P2, C6orf132, SFR1, DIPK1A, RALA, STRIP2, EGFR, KRCC1, MMP1, PI3, FAM219A, LAMB3, LOC100288092, URGCP, TIMP1, GMFG, DIAPH2-AS1, SI, KCNK6, SNX8, EMP1,
GEM, LINC00460, SCG2, CCM2, FGD4, DCAF6, CEACAM6, BCAT1, LRRC8A, C4BPB, MALL, CD99, LOC102724094, MRPS6, DLGAP1-AS2, PARM1, FUOM, KRT40, TSPAN5, SLC35D3, UPP1, BATF, MT-ND6, IFI27, ZNF185,
EFNB2, TMEM154, TCEAL3, ARL14, S100A11, LPCAT1, FOSL1, PLAU, SH3BP5, GPR137B, PDLIM1, ABLIM3, CD59, AGR3, AKAP12, VAC14-AS1, HOXA1, MALRD1, PLXNA2, LGALS3, EZR, IGFBP1, TCHH, TUBA1A, GPAT3,
P3H2, GPA33, REN, LTBP1

Down-regulated or lower (296):
LINC01169, PFKM, PARPBP, FMC1, LMO4, CDCA7, ZNF850, LINC03040, ST6GALNAC1, BNIP3L, CHST4, FAM3D, PMM1, FAM149A, MYCL, MAGEA6, LINC00261, MAP3K8, DENND2B, ARHGEF19, MYB, FBXO46, AGBL2, DPYSL2, FGF19,
OLMALINC, CNKSR3, PLAAT4, PNPLA3, POU2AF3, DDIT4, LOXL1-AS1, HEXIM2, ACSL1, NIPSNAP1, DFFB, SPIN2B, CDH13, PCSK9, PBX1, ANXA9, CEL, TSPAN12, LAMP3, DNAJB9, PAPSS2, PKIG, GLUL, PLA2G4A, TBC1D4,
RTP4, ANG, FDXR, KBTBD6, NTHL1, CPNE2, IFI16, ZNF766, HOXB9, KIT, LINC02870, CRIPTO3, PTGER4, PDCD4, ABCB1, KIZ, LOXL1, GABRP, ITGA1, MAP2K6, FGF9, RPL31, SYNE3, IGSF9, TBC1D8,
SQLE, PPM1L, MATN2, SPINK1, ZIC2, TESC, ICAM4, SLC44A3, CXCR4, DHRS2, EIF4B, WASIR1, SCD, DNAAF4, THNSL1, IFT74, PIAS3, MAGEA3, ADRA2A, MTERF2, HILPDA, RNF183, LOC100507185, FREM2, ROR1,
BTN3A3, PROM1, CTH, CYP51A1, NOD2, AQP5, BTBD16, LPCAT2, TSFM, CCDC77, PLEKHA7, ZBED3, TRIM6-TRIM34, INSIG1, PRKXP1, LOC286161, KCTD14, HLA-DMA, TMEM45A, KLRC1, MT1F, CTTNBP2, CNN3, CKB, TMPRSS3,
KITLG, CLIC3, ACAT2, LRRC31, TNFSF13, H19, DET1, PXN-AS1, TCEAL9, CFHR1, CPB2, TNNT1, SLPI, FAM117A, LOC283357, NHS, SHMT2, NR2C1, IRAK1BP1, NFE2, PLA1A, COL9A3, CYB5R2, ALDH6A1, SBSPON,
CAPN12, LRRC2, SELENOM, MANBA, ARNT2, FRY, CYP2B6, GRB14, DHCR7, POU2AF1, PDZK1, PMCH, LETMD1, GBP1, NEO1, NEB, CCDC183, JADE1, FKBP11, KIAA1586, RUBCNL, TLR3, SLC14A1, CHEK2, NR2F1-AS1,
PSTPIP2, GALM, ERP29, CEP83, SMOC2, TXK, LGALS2, SYNC, PRR15L, NR2F1, MAP3K4, CRACR2B, PHGDH, RAB26, IFI6, LAMTOR4, CADPS2, CA9, FRMD6, TFAP2A-AS1, TMED6, C9orf152, FRAT2, LGALS1, NFIB,
C3orf85, ADAM1A, ADAMTS6, USP3-AS1, SLC5A1, SLC44A2, ATP5MC2P1, SGPP1, TOB1-AS1, IL20RB, HSPA1B, HSPA1A, WBP1, DPM3, CREB3L4, SLC28A3, LINC01234, ZNF320, GNAI1, ZFPM2, SLC19A2, UGT2A3, TJP3, LINC01106, TMEM263,
ELOVL7, LOC100506966, FZD10, LOC285812, CYP4X1, RNASE4, LOC400684, ID2B, CAVIN2, TRIB3, CDKN1B, LOC100506019, FDFT1, LOC100505946, HMGN3, DENND5B, TP53, NOXO1, LOC286191, TYMSOS, EEA1, NNMT, PITX2, ID2, GZMA,
SLC43A1, SLC23A1, SLC38A11, ST6GAL1, GAS2, LOC100505730, ACP3, MUCL1, ZNF22, GMCL2, UGT2B4, ZNF616, CES1, PSAT1, PCK2, UMODL1, CCL20, EIF4EBP1, LINC00992, SRI, LCN2, ENTREP2, PLSCR4, C10orf95-AS1, MSMO1,
CFH, PRPS2, COXFA4L3, KHDRBS3, ACSM3, TMEM187, SLC22A15, C12orf57, TNFRSF11A, KLHL24, HOTAIR, PLD1, BTN3A2, ZNF300, GDA, UBD, COLGALT2, NIBAN1, CST7, IL40, DNAJC12

Study: GSE34299
